Sisomicin-34 mg/kg in Saline-Rat-Kidney-5d
Rattus norvegicus, Enrichr library DrugMatrix

Set type: genes differentially expressed in rat or human cells and tissues after a compound
Resource: https://ntp.niehs.nih.gov/drugmatrix/

Up-regulated or higher (301):
Acp5 Acsl3 Actl6a Adi1 Agxt2 Ahcy Akr1b1 Ammecr1l Ankrd13c Anpep Arap1 Arf5 Arl6ip5 Atf3 Atp5f1d Atp5mc2 Atp5mc3 Atp5mf Atp5pb Atp6ap2 Bltp1 Bola3 Bri3 Btbd1 Btf3
Bzw1 C18h18orf32 C1h11orf58 C1qc C5h1orf210 Canx Ccl20 Ccn2 Cd63 Cdhr5 Cdk1 Cebpd Ces1c Chchd3 Chpt1 Cisd1 Cldn3 Clns1a Cltrn Cmbl Cmc1 Comt Copa Cops9 Cox5a
Cpeb4 Crem Crtap Csrp1 Ctbp1 Ctla2a Ctsd Ctss Cwc27 Cxcl10 Cxcl11 Cxcl16 Cyb5b Dab2ip Dcn Defb1 Dek Depp1 Dio1 Dlat Dlc1 Dnpep Dram2 Dsp Dstn
Dusp11 Dusp3 Echdc2 Eif5 Eln Emc10 Emc3 Entpd4 Etf1 Etnk1 Fads1 Fbp1 Fbxw11 Fgf9 Fkbp1a Folr1 Fth1 Furin Gadd45a Galnt11 Gatm Glmp Gnpnat1 Golga7 Gpx3
Gsta2 Gstm1 Gstp1 H1f0 Herpud1 Hipk1 Hmgb1 Hnrnpa1 Hoga1 Hspa8 Hspbap1 Hspe1 Iah1 Ifit3 Ifngr1 Ifrd1 Igfbp5 Irf7 Itm2c Jtb Jun Kat2b Kgd4 Klf9 Krcc1
Lactb2 Lamtor1 Ldha Lgals3bp Lmcd1 LOC100910973 LOC302085 Lrp2 Ltap1 Lypla1 Lyz2 Macroh2a1 Maf1 Map4k3 Marchf6 Mat2b Mgat4b Mgp Mpc1 Mpst Mrfap1 Mrpl17 Mrpl53 Mrps33 Mrps7
Msmo1 Mtarc2 Myh9 Ndel1 Ndfip1 Ndrg1 Ndufb8 Nedd4 Nedd8 Nfe2l2 Nherf1 Ninj1 Npm1 Nptn Nr1h4 Nudt21 Oas1k Oasl P4hb Parl Pcbp1 Pdcd6ip Pdia3 Pdk2 Per1
Pgk1 Pgrmc1 Phb2 Plac8 Plk2 Pnpla2 Pnrc1 Pnrc2 Pold4 Polr2g Ppfia4 Ppfibp1 Ppm1b Prdx1 Prelid1 Psma1 Psma6 Psmd11 Psme1 Ptcd3 Ptpro Pts Pttg1ip Rab11a Rab11b
Rab11fip5 Rab17 Rab3ip Rack1 Ran Rb1 Resf1 Rfk RGD1561181 RGD1564906 Rheb Rhoc Rida Rin2 Rmnd5a Rnf5 Rpl12 Rpl23 Rpl29 Rpl35a Rps17 Rps19 Rps20 Rps6 Rps7-ps20
Rsad2 S100a16 S100a4 Samd9 Sc5d Sccpdh Sec23b Selenof Selenop Selenow Sephs1 Sephs2 Sf3b2 Shmt2 Skap2 Slain2 Slc22a12 Slc25a10 Slc25a3 Slc37a4 Slc38a2 Slc3a2 Slc4a4 Slc7a7 Snx5
Spag9 Spcs3 Spp1 Srsf5 Stk10 Stradb Taf11 Tarbp2 Tbc1d14 Tceal9 Tcp1 Tgm2 Tgoln2 Thnsl2 Timm10 Tln1 Tm9sf2 Tmed2 Tmem14c Tmem223 Tmem256 Tmem50a Tmem51 Tmem9b Tnc
Tnfrsf12a Tns1 Tob2 Tpm4 Tprg1l Tram1 Tsc22d3 Tsku Tuba1b Txnip Tyrobp Ube2b Uqcrh Use1 Usp18 Vmp1 Vps29 Wbp2 Wdr13 Yrdc Zc3h15-ps3 Zc3h7b Zeb1 Zfp354a Zfp36
Zfp638

Down-regulated or lower (299):
Mesd, Hmgn1, Slc6a18, Calm3, Bend5, Nfib, Picalm, Mrpl42, Fahd2a, Bdh2, Acsm2, Galm, C1h19orf12, Psmd4, Dst, Glod5, Inmt, Gclm, Sostdc1, Ppp1r1a, Snrnp27, Atg101, Septin4, Tff3, Sdhb,
Prph, Pgam1, Cib1, Copb2, Cyp51, Sert1, Mdh2, Snw1, Rnaset2, Bckdhb, Tln2, Hsbp1, Gnptg, Id3, Atp5po, Acss2, Slc25a30, Slc17a5, Dlg1, Arid2, Immt, Perp, Acadm, Arl2bp, Tnfsf13,
Ptprj, Cndp1, Ndufa3, Snrpb, Napa, Pmpca, Snn, G6pc1, Elovl1, Ppp1cb, Echs1, Esd, Chst10, Prss8, Alad, Slc25a4, Rbp1, Camk2n1, Slc22a2, Pck1, Gbe1, Wdr83os, Palm2akap2, Washc3, Nit1,
Tmem183a, Mmp2, Atp5mc1, Ndufb7, Dpp4, Commd8, Glul, Bkgd, Dalrd3, Scn4a, Pxmp2, Zfp36l1, PTHR1, Rps15, Dynll1, Ndufs7, Smad5, Nptxr, Pccb, Ndufb10, Adtrp, Cdh1, Ak3, Popdc2, Luc7l2,
Rrp7a, Ehhadh, Cops4, Psma5, Ibsp, Faap24, Acadl, Acta2, Epcam, Vps25, Hexa, Plau, Psmb3, Tst, Mrpl18, Cotl1, Ddx27, Rbm10, Tmcc2, LOC120102456, Cd74, Inhbe, Ivd, Rpl10a, LOC690109,
Rps3a, Acp2, Rpl39, Eef1b2, Psmc1, Zfand6, Timm8a1, Trir, Upb1, Abhd17c, Grpel1, Acd, Adora3, Banf1, Ldhb, Isyna1, Samm50, Aldh6a1, Ybx3, Ndufv2, Arf4, Pah, Srrm2, Tubb4b, Fcgrt,
Pc, Podxl, Akr7a3, Wdfy1, Hmga2, Rab6a, Lrpprc, Gnb1, Bud31, Prkd3, Apoo, Cdk11bl1, Tpt1, Ppp2cb, Ppp2ca, Cept1, Ubqln1, Os9, Trap1, Fn3k, Klk1b3, Bpgm, Pebp1, Tacr1, Coa5, Wfdc2,
Larp4b, Atp5f1a, Fahd1, Nme2, Bach1, Eef1g, Mgmt, Ezr, Ndufa5, Csde1, Ccng1, Rnasek, Lhpp, Mfn1, G0s2, Ephx2, Puf60, Mrps5, Tbca, Nop53, Pecr, Slc3a1, Copz1, Gclc, Acadvl,
Thap3, Hdac6, Acaa2, Hao2, Pgap6, Mrps35, Cr1l, Sypl1, Tardbp, Haao, Micos10, Dusp7, Clpx, Cryz, Acaa1b, Nlgn2, Gstt3, Tmem147, Lman1, Mrps30, Khk, Psmd6, Sparc, Acads, Lrpap1,
Asic3, Adhfe1, Lypla2, Add3, Akr1a1, Glyatl2, Alas2, Chd1l, Pklr, Ggh, Fam20c, Acy1, Vps51, Amfr, Cox7a2l, Rbbp7, Tmem134, Ldhd, Mif, Bnip3l, Espn, Fbxo9, Cnppd1, Xylb, Med1,
Emc6, Mrpl16, Hadh, Idh3g, Rps11, Dpp7, Kcna2, Hprt1, Glb1, Atp6v1a, C1qbp, Abhd14a, Ppp1cc, Pabir1, Hnmt, Nrep, Lamp1, Hspa5, Tagln2, Slc22a1, Psat1, Oplah, Chmp5, Mfn2, Hbs1l,
Gss, Plekhb2, Grhpr, Eif3g, Plpp3, Taldo1, Nudt16l1, Cxxc5, Kmo, Mgat3, Rab29, Fh, Kmt5a, Gc, Aifm1, Decr1, Atp5f1c, Cyp2e1, Nme1, Cycs, RT1-Da, Park7, Ywhag
